Set: CRCGN015_MCF10A.TP53.M_24H:G11
Species: Homo sapiens
Database: Harmonizome dataset Carcinogenome Chemical Perturbation Carcinogenicity Signatures
Description: n-nitrosopyrrolidine 35.0 um perturbation at 24 h in MCF10A.TP53.M (Carcinogenome)
Set type: small molecule perturbation
Association: gene-small molecule perturbation associations by differential expression of gene following small molecule perturbation
Measurement: gene expression by L1000 assay

Increased expression (26):
ADGRE5 SRC LGMN APBB2 CNRIP1 PLA2G4A CEBPD GLDC NOSIP TMEM14A CAPN1 ABL1 KLRC1 ARF5 SLC75A1 SLC25A13 TEX10 HIP1 PKIG PECR HBA1 NKG7 SLC35B1 TIMP4 PUF60
SELENOW

Decreased expression (39):
- KDM3A (lysine demethylase 3A)
- CD44 (CD44 molecule (IN blood group))
- CLPX (caseinolytic mitochondrial matrix peptidase chaperone subunit X)
- TNIP1 (TNFAIP3 interacting protein 1)
- GNAS (GNAS complex locus)
- CTNND1 (catenin delta 1)
- IGFBP7 (insulin like growth factor binding protein 7)
- SGK1 (serum/glucocorticoid regulated kinase 1)
- PHF10 (PHD finger protein 10)
- APIP (APAF1 interacting protein)
- TRIM44 (TRIM family member 44)
- PDE3B (phosphodiesterase 3B)
- ATP5F1E (ATP synthase F1 subunit epsilon)
- PPP2R3C (protein phosphatase 2 regulatory subunit B''gamma)
- PRKD3 (protein kinase D3)
- CALM2 (calmodulin 2)
- SLC2A1 (solute carrier family 2 member 1)
- FBXO21 (F-box protein 21)
- KCMF1 (potassium channel modulatory factor 1)
- MAB21L2 (mab-21 like 2)
- WDR26 (WD repeat domain 26)
- CRHBP (corticotropin releasing hormone binding protein)
- TCP11 (t-complex 11)
- TMEM242 (transmembrane protein 242)
- UBE2Q1 (ubiquitin conjugating enzyme E2 Q1)
- BTG3 (BTG anti-proliferation factor 3)
- LDHA (lactate dehydrogenase A)
- PDHX (pyruvate dehydrogenase complex component X)
- RCOR1 (REST corepressor 1)
- SPARC (secreted protein acidic and cysteine rich)
- MORC2 (MORC family CW-type zinc finger 2)
- PRM2 (protamine 2)
- VAMP7 (vesicle associated membrane protein 7)
- FBXO3 (F-box protein 3)
- MTM1 (myotubularin 1)
- BNC1 (basonuclin zinc finger protein 1)
- MAN2A1 (mannosidase alpha class 2A member 1)
- MARCO (macrophage receptor with collagenous structure)
- THSD1 (thrombospondin type 1 domain containing 1)
